Gene list: Endogenous Rac1 P29S Melanoma GSE118344 1
Species: Mus musculus
Database: Enrichr library RNAseq Automatic GEO Signatures Mouse
Study: GSE118344
Set type: genes differentially expressed between conditions of a GEO RNA-seq study

Up-regulated or higher (250):
2510039O18Rik, Abca7, Abhd2, Abl2, AC164883.2, Acan, Acly, Acot11, Acot7, Acsl4, Acvr1, Adamts1, Adamts6, Adgrg6, Aff1, Ahi1, Aldh1a3, Alg2, Ank, Anks1, Antxr1, Anxa1, Anxa7, Apod, Arap2,
Arf3, Arhgap22, Arhgap27, Dok1, Atp6ap1, Atp6ap2, Atp6v0e, Atp6v1a, Azin2, B3galt5, Baalc, Bdnf, Bend6, Bfsp2, Btla, C1galt1, C1rl, Cadps, Canx, Cask, Ccdc68, Ccn2, Cd72, Cdc14b, Cdc42bpa,
Cdkn1a, Cdkn2b, Cemip2, Chl1, Chst11, Cmtm4, Col28a1, Col8a1, Crispld2, Crlf1, Csgalnact1, Cspg5, Cthrc1, Ctsb, Cybrd1, Cyp26b1, Cyth1, Disp3, Dkk3, Dlg3, Dnajc3, Dock8, Dusp6, Edil3, Emilin1,
Endod1, Enpp2, Erbb4, Erich3, Erlin2, Fgd6, Fgfr1, Flnb, Fmod, Fn1, Fpgt, Frmd8, Fxyd5, Ganab, Gdnf, Gfod1, Ggta1, Glg1, Gm15280, Gm16867, Gpc1, Gpr149, Gprc5b, Greb1, Gria1,
Grik1, Hbegf, Hcn1, Hmcn1, Hmga2, Hs2st1, Hsd17b12, Hyal1, Hyou1, Icmt, Ier3, Igf2r, Igfbp3, Inhba, Iqgap1, Itgb5, Itih6, Itpkb, Jak2, Kcns1, Kif5a, Kng2, Layn, Lpin2, Lrrk2,
Manba, Mapk15, Marchf4, Mcfd2, Mcub, Mdm2, Mfge8, Mfsd6, Mical2, Mindy2, Mmd, Moxd1, Mtmr11, Myo1e, Myo7a, Myof, Nalcn, NAT6, Nav3, Ncs1, Ndrg4, Nes, Npas3, Nppb, Nptn,
Nrcam, Nt5e, Ntn4, Nus1, Nwd2, Olfm1, Opcml, Ostm1, P3h2, P3h4, Pam, Papln, Pcdh9, Pcdhgc5, Pde1b, Pdia4, Pi4k2b, Pla2r1, Plaur, Plod3, Plscr2, Plxdc2, Ppp1r1c, Ppp2r2b, Prkar1b,
Proser2, Prss23, Pthlh, Ptpre, Ptprn, Pvr, Pxdc1, Rab3gap2, Ralgds, Rgs8, S100a4, Scamp1, Scube1, Sdc4, Sema3a, Sema3d, Sema3f, Serpina3n, Serpine1, Serpine2, Aig1, Spp1, Sh3kbp1, Shc4, Shf,
Shisa5, Slc19a2, Slc20a1, Slc22a4, Slc23a2, Slc35e4, Slc4a8, Slc66a3, Slc7a7, Slc8b1, Sncb, Socs5, Spryd3, St3gal4, Steap2, Sulf2, Susd6, Svop, Syn3, Syt6, Tes, Thbs2, Thbs4, Tiam2, Timp1,
Timp3, Tinagl1, Tmbim1, Tmc6, Tmc8, Tmem176a, Tmem179, Tmem202, Tmem87b, Tnc, Tnfrsf11b, Trf, Trib1, Trpm5, Tspo, Tubb2a, Twf1, Uchl1, Uhmk1, Usp35, Vil1, Vim, Xylt1, Zfp365, Zmat3

Down-regulated or lower (248):
Ngfr, Tnfaip8l1, Tst, Arpc5l, Zeb2, Fabp4, Nkd1, Maz, Ldb2, Il17d, Cenpk, Mark1, Dlk1, Pcbp2, Tmem109, Cd200r3, Gm14113, Neurl1a, Lsm6, Dbh, Smc6, Ccdc136, Slc9a2, Poc1b, Cpa3,
Gpnmb, Arhgap11a, Sobp, Bmp4, Dnajc19, Ror1, Zfp704, Rbmx, D430019H16Rik, Tox, Snx31, AW554918, Tyms, Acads, Plxnc1, Ska1, Bcl2l12, Bex3, Coq7, Gm15185, Greb1l, Plac9, Tmsb10, Mcpt4, Mrgprb1,
Pold2, Chrac1, Fam181b, Ecsit, Sncaip, Syp, Mrpl42, Tmem178b, Mrps15, Zfp114, Parp6, Gstz1, Rad51c, Gm16102, Mpst, Snrpd3, Cdkal1, Hirip3, Capn6, Mapt, Pola2, Nutf2-ps1, Ark2c, Rtkn2, Nrep,
Anapc13, Cdkn2c, Taf7, Or2h1b, Sord, Ech1, Dscc1, Htatsf1, Jade1, Cyp39a1, Nav2, Cmss1, Pla2g5, Lypd1, Ms4a2, Zfp386, Otud1, Cnksr2, Egfem1, Ret, Zfp367, Ric3, Cep128, Efna2, Gm18360,
Dnai2, Ntng1, Gm15387, Olfml2a, Snai3, Rabl6, Nudt10, Tcf15, Pla2g4c, Tlcd3b, Pmf1, Hba-a2, Abi3bp, Nol7, Larp7, Rtel1, Mtg2, Pimreg, Rps6ka5, Mnd1, Peli2, Ccdc141, Bnip1, Tcf19, Stmnd1,
Nrk, Cma1, Bckdhb, Cdkn1c, Acat1, Kbtbd13, Rad51ap1, Tuba1b, Ccdc34, Negr1, Syce2, Carm1, Agk, Sox12, Gstm1, Ca8, Fcer1a, Ccdc66, Hsd17b10, Heyl, Pdss2, Hdgfl3, Spon2, Clvs1, Gstm2,
Ccser2, Cenpm, Zcwpw1, Prpf40b, Tpsb2, Pramel7, Tbx4, Gm12577, Trim37, Dusp10, Bud13, Mrgprb2, Atp8b5, Atp6v0d2, Hba-a1, Cd36, Usp49, Msra, Nt5c3b, Thsd1, Tubb4a, Gucy1a1, Edar, Grb14, Tpsab1,
Fbln7, Mrgprh, Mlip, Lyar, Itga2b, Srsf4, Zfp41, Gm12106, Phf19, Npepl1, Sap25, Sclt1, Btnl2, Pnma8a, Cep112, Ndrg2, Hoxc5, R3hcc1, Vps72, Tgfb1i1, Gprc5c, Rac1, Spc25, Mtres1, Hoga1,
Cldn11, Scml2, 4931414P19Rik, Kcna1, Prkag2, Gfra3, Amz2, Sema5b, Hmgb1, Stmn1, Kcnh8, Hbb-bt, Wnt6, Gm12098, H1f10, Zfp1008, Lgi1, Cdc42ep5, Chchd10, Mcrs1, Mtss2, Mtrnr2l7, Thra, Zdhhc15, Syt7,
Mrgprx2, Frmpd3, Hmgn2, Hmgb3, Dapk2, Rbm10, Mns1, Lsm3, Prim2, Alas2, Adgb, Lrrc75b, Gps2, Xrcc1, Hbb-bs, Gatc, Aldh1a7, Gm6316, Sdk2, Ar, Arhgap10, Lpl, Dhfr
